Organism: Homo sapiens
Source: Harmonizome dataset DeepCoverMOA Drug Mechanisms of Action
Set type: drug perturbation
Association: gene-small molecule associations by differential expression of gene following small molecule perturbation
Measurement: protein expression by mass spectrometry

High expression (99):
- MYH16 (myosin heavy chain 16)
- HIPK1 (homeodomain interacting protein kinase 1)
- MYH7B (myosin heavy chain 7B)
- PDE9A (phosphodiesterase 9A)
- PTTG1 (PTTG1 regulator of sister chromatid separation, securin)
- PCLAF (PCNA clamp associated factor)
- PSRC1 (proline and serine rich coiled-coil 1)
- CCNB1 (cyclin B1)
- CCNA1 (cyclin A1)
- UBE2C (ubiquitin conjugating enzyme E2 C)
- DMD (dystrophin)
- CDC20 (cell division cycle 20)
- PLK1 (polo like kinase 1)
- TOP2A (DNA topoisomerase II alpha)
- RRM2 (ribonucleotide reductase regulatory subunit M2)
- BUB1 (BUB1 mitotic checkpoint serine/threonine kinase)
- FBXO5 (F-box protein 5)
- SHCBP1 (SHC binding and spindle associated 1)
- CDCA2 (cell division cycle associated 2)
- ANLN (anillin, actin binding protein)
- DLGAP5 (DLG associated protein 5)
- CCNB2 (cyclin B2)
- TK1 (thymidine kinase 1)
- AURKA (aurora kinase A)
- CLSPN (claspin)
- CCNA2 (cyclin A2)
- SACK1D (scaffolding CK1 anchoring protein D)
- KNSTRN (kinetochore localized astrin (SPAG5) binding protein)
- TTK (TTK protein kinase)
- RAD51AP1 (RAD51 associated protein 1)
- KPNA2 (karyopherin subunit alpha 2)
- RAD54B (RAD54 homolog B)
- KIF20A (kinesin family member 20A)
- DTL (denticleless E3 ubiquitin protein ligase adapter)
- CDKN3 (cyclin dependent kinase inhibitor 3)
- SUV39H1 (SUV39H1 histone lysine methyltransferase)
- EXO1 (exonuclease 1)
- PBK (PDZ binding kinase)
- SGO2 (shugoshin 2)
- AURKB (aurora kinase B)
- DONSON (DNA replication fork stabilization factor DONSON)
- CDC6 (cell division cycle 6)
- SKP2 (S-phase kinase associated protein 2)
- SCARA3 (scavenger receptor class A member 3)
- FAM111B (FAM111 trypsin like peptidase B)
- CCDC138 (coiled-coil domain containing 138)
- GTSE1 (G2 and S-phase expressed 1)
- ASPM (assembly factor for spindle microtubules)
- UBE2T (ubiquitin conjugating enzyme E2 T)
- KNL1 (kinetochore scaffold 1)
- DNA2 (DNA replication helicase/nuclease 2)
- ENKD1 (enkurin domain containing 1)
- MIS18BP1 (MIS18 binding protein 1)
- INCENP (inner centromere protein)
- LRR1 (leucine rich repeat protein 1)
- WDR76 (WD repeat domain 76)
- KIF22 (kinesin family member 22)
- ARHGAP11A (Rho GTPase activating protein 11A)
- ESPL1 (extra spindle pole bodies like 1, separase)
- KIF20B (kinesin family member 20B)
- CDCA5 (cell division cycle associated 5)
- GMNN (geminin DNA replication inhibitor)
- MYBL2 (MYB proto-oncogene like 2)
- SAPCD2 (suppressor APC domain containing 2)
- ACTBL2 (actin beta like 2)
- PRR11 (proline rich 11)
- RAD51 (RAD51 recombinase)
- HMMR (hyaluronan mediated motility receptor)
- CCNE2 (cyclin E2)
- MCM10 (minichromosome maintenance 10 replication initiation factor)
- KIF11 (kinesin family member 11)
- KIF2C (kinesin family member 2C)
- TPX2 (TPX2 microtubule nucleation factor)
- NEK2 (NIMA related kinase 2)
- PTPN18 (protein tyrosine phosphatase non-receptor type 18)
- G2E3 (G2/M-phase specific E3 ubiquitin protein ligase)
- KIFC1 (kinesin family member C1)
- HELLS (helicase, lymphoid specific)
- UHRF1 (ubiquitin like with PHD and ring finger domains 1)
- CDCA8 (cell division cycle associated 8)
- WEE1 (WEE1 G2 checkpoint kinase)
- CENPE (centromere protein E)
- CENPF (centromere protein F)
- SLC1A1 (solute carrier family 1 member 1)
- NDC80 (NDC80 kinetochore complex component)
- MIS18A (MIS18 kinetochore protein A)
- BRIP1 (BRCA1 interacting DNA helicase 1)
- DEPDC1B (DEP domain containing 1B)
- TYMS (thymidylate synthetase)
- ECT2 (epithelial cell transforming 2)
- ENC1 (ectodermal-neural cortex 1)
- SASS6 (SAS-6 centriolar assembly protein)
- GPSM2 (G protein signaling modulator 2)
- AXIN2 (axin 2)
- KIF18A (kinesin family member 18A)
- CEP55 (centrosomal protein 55)
- CDC7 (cell division cycle 7)
- CDCA7 (cell division cycle associated 7)
- BIRC5 (baculoviral IAP repeat containing 5)

Low expression (100):
FBN3 COL17A1 FAAH2 FAM110A TRIM29 ZNF532 PIP GDF15 FTL KMT2B B2M IFI30 MYO15A GVINP1 CDKN1A VGF SLC12A4 FITM2 ULK1 CES2 GLRX PCBD2 BLOC1S5 DNAH5 ADAMTS7
TMEM64 AKR1C2 L1RE1 MID2 NRBP2 TM7SF2 MYH13 CAPN6 SERPINB8 TNFRSF10D DNAH6 XRCC5 PLEKHG1 C18orf32 NIPA1 NOTCH3 FTH1 ANKRD36 TECPR1 CDKN1B ZC3H12C TIMP3 SERINC1 PLCD1 F10
TP53I3 FBXL20 ZC3H10 SERPINE1 THAP9 TMUB1 FCHSD1 SLC67A1 FUT1 NDRG1 DDIT4 LAMB2 MAP1B ZG16B SNX25 ANKS6 ZNF175 AHNAK2 APOB TMC4 SYTL1 PCLO FGF2 CYP4F11 KDELR2
FHIT SLC16A6 SP140 F5 TMSB10 CTSL SYT17 UNC80 ADGRG1 LRP12 RNASE4 PLEKHG5 MAGEF1 HSD17B7 GRAMD4 ACY1 BLOC1S1 CDK11A PCMTD1 ICAM5 SPHK2 RGPD2 GJB3 SDHAF4 COQ8A

Set: PDE-9i
Link: https://pubchem.ncbi.nlm.nih.gov/compound/135886459
